Organism: Homo sapiens
Source: Harmonizome dataset LINCS L1000 CMAP Chemical Perturbation Consensus Signatures
Set type: small molecule perturbation
Association: gene-small molecule associations by differential expression of gene following small molecule perturbation
Measurement: gene expression by L1000 assay

Increased expression (160):
IGF1R, LRIG1, PLCE1, NFKB2, RCBTB1, KTN1, HIP1, FDFT1, PELI2, OSGIN2, TRIO, LRPAP1, CAPN2, ELOVL5, ZKSCAN1, SENP7, MYO1E, SEC63, BCL2L13, ITPR3, MDFIC, LIMCH1, MGLL, IBTK, MFSD6,
SZT2, ATR, NELFA, FADS1, CUX1, LTBR, ACTB, DNAJC10, RUFY2, HMGCS1, TMEM131, DUSP5, AHCYL1, STRA6, SCD, ETV6, HEY2, TICAM1, FH, AP3D1, WDR91, PIGG, ITGA3, NDNF, LSS,
SMIM14, INPP4B, NEAT1, CUEDC1, SFTPB, P2RX4, SEMA4D, ACSL3, DENND4C, ABCG1, GOLGA2, DHRS11, PTPRE, SDF2L1, MACF1, ARID5B, PCK2, DHCR24, TAP2, KIF13B, GRAMD4, SPG11, ZSCAN18, SLC22A5, OPN3,
CTSL, SLC26A2, UTRN, MEGF8, PCSK5, SIPA1L1, IRF4, HSP90B1, KATNB1, PITPNA, RHOBTB2, ZNF135, TFPI2, ATXN2, FBXW4P1, TBX4, EZR, HEG1, GALNT7, SCNN1A, OAT, KRT7, RPGRIP1L, SDHA, SEMA3A,
ZNF814, CARMIL1, SLC35E1, MYOF, PDE8A, PI4K2A, SQLE, HSPD1, PLEKHS1, ZNF516, COBL, ABCC1, DOCK9, ERAP2, MEAK7, NIBAN1, TJP1, IL22, MSN, ZMYND8, SOAT1, TRAM2, RBM47, ALDH1A3, RTN4,
ECHDC3, MCOLN3, FKBP2, GPRC5B, EIF5B, TTC17, MUC1, TSR3, PPARG, P2RY14, TMEM50A, SRRM2, SLC6A4, VWA8, TNFSF10, CHD4, CERS4, KANK2, ZNF224, ZNF706, DNAJB2, SLC24A1, SGSH, SLC9A7, PTCH1,
NUP210, SLC75A1, PRDM5, CCZ1B, WHRN, RAB21, ATXN7, LDLR, SEMA6A, RAPSN

Decreased expression (258):
SCNM1, MLX, CDC25A, HBB, TRIAP1, TMEM38B, TBCC, NME8, ASGR2, SGCB, POLR3F, ZSCAN12, COPS3, TMEM11, UBE2NL, PIAS2, BIRC5, ORC1, FKBPL, TAGLN3, APOC2, DRG1, CENPA, DSCC1, NGDN,
ACTL6B, F12, CPN2, ACKR5, SDHAF1, NUDT1, PRRX1, EMC3, SZRD1, MYH1, LYL1, NRAP, CDC27, CA5A, SERPINF1, STMN4, PSRC1, PPP1R2C, AMBP, SLC12A5, SETMAR, CCDC59, CSTA, TIMM8A, SHQ1,
MYOM1, HCRTR2, MAT1A, SS18L2, PUS7L, CEBPA, FOXL1, DCLRE1B, SRSF3, POLB, PTTG3P, WDR41, MRPL35, ASNSD1, INTS12, PSMB6, RAD51, CGGBP1, RERGL, EDA2R, RLIG1, SPC25, PPP3CB, ZCCHC10, HPX,
ETF1, RNF7, PTTG1, FAF1, TTC4, CDO1, TDG, KCNN1, NSL1, SKA1, DLG2, PMCHL1, HUS1, APOA2, H1-5, MED20, OLFM1, SIVA1, HOXC11, TARBP2, CCK, MUC6, NOL11, RGS4, GPATCH1,
ABT1, HAX1, ORM1, FANCA, PAX3, POLE3, CDKN2C, SNX6, AUP1, CHI3L1, A1CF, GID8, UBE2D3, MKKS, SLC27A5, SEPTIN7, CRABP1, TIMM10, TMCO1, GSTM3, NNAT, SENP5, ITIH2, TM4SF5, ITGAE,
GRB2, SERPINC1, SCN2A, DLEU1, MRPL22, SNRPG, DEFA4, ATP5MJ, GRWD1, TAT, CLASP2, CCNB1, ZNF468, ASGR1, PARPBP, STAG3L4, UBE2C, TYW1, DHRS7B, ASTE1, ABRAXAS2, ELSPBP1, PRTN3, VPS45, AHSG,
CDCA4, GCHFR, AIF1, ITIH3, EPHA5, NXT1, CDK1, ZNF442, VAX2, TLX3, ADAMTS2, FBXO5, DDX6, ARG1, POLR2F, RBM22, IRAG2, STMN1, DGKI, SESN1, VPREB3, ABCG5, EIF5A2, TIAL1, RNASE2,
ANGPT4, EMC6, HCRT, THAP1, MAK16, PRAMEF10, CCL7, LSM1, CPB2, KANSL2, NCF4, STMN2, VPS72, MRPL2, DNAJC8, CNGB3, NDUFA2, CDCA3, MIOS, CINP, TYROBP, INTS7, PFDN1, H2BC3, KAT8,
IL1RN, GFRA2, HPD, PFDN5, H1-4, MRPL44, ZNF16, THY1, PPP2R3C, COPS4, VSNL1, SNRNP25, POLR3B, F2, TBCCD1, UBE2W, PAH, AGXT, ASB8, RGS13, RABIF, CA10, LANCL2, MYT1L, VNN2,
RPUSD2, TAF7, UBE2D4, USP39, TTI2, SIKE1, HOXB13, SRPRB, ATP2B3, ANKRD46, MBL2, S100A12, EIF2B3, E2F6, ZFP37, ASIC2, LPAL2, TAF11, CD68, STAB2, PRDM16, S100A13, STX8, FAM162A, RRP8,
FOXN2, GLMN, F5, KPTN, SNRPB, GPN3, TBC1D13, RANBP6

Gene set: BRD-K80577041
